Set: CPC004 MCF7 6H-promazine hydrochloride-10.0
Species: Homo sapiens
Database: Enrichr library LINCS L1000 Chem Pert
Set type: genes differentially expressed after treatment with a drug or compound
Resource: https://clue.io/

Up-regulated or higher (82):
AASS, ABCA1, AHR, AKAP8, AKR1C3, ALG12, APOOL, ARHGAP28, ATG12, ATN1, ATP2A3, BRD3OS, CA12, CASKIN2, CBFA2T2, CBLL1, CCKBR, CD300A, CD40, CDK18, CLCN7, CLCNKB, CUL4B, CUL5, CYP2J2,
DBI, DBP, DCAF17, DLGAP4, DOCK9, DSG2, DUSP7, ERC2-IT1, EXOG, FSD1, FTSJ1, FUT9, GCLC, GRM1, GTSE1, H2BC8, HUS1, IL6ST, ITCH, JMJD7, KAT7, KCND3, KDM5B, KHDRBS3, KIF17,
KLHL20, KLHL21, LHCGR, LIMK2, LOC100508797, LRTM1, MAGOHB, MAP2K2, MAPRE3, MARS1, MEIS3P1, MTMR7, NAXD, NBR1, NCR3, NFKBIB, NOTCH1, OGT, OR7A5, PDE6G, PGGT1B, PIGF, PODNL1, PRY, PTPRC,
QTMAN, RNF167, SIGLEC8, SLC25A4, SPICE1, TAX1BP1, UCP3

Down-regulated or lower (53):
- ACADL (acyl-CoA dehydrogenase long chain)
- ADRB3 (adrenoceptor beta 3)
- AGRN (agrin)
- APEH (acylaminoacyl-peptide hydrolase)
- ARHGAP25 (Rho GTPase activating protein 25)
- ARHGAP35 (Rho GTPase activating protein 35)
- ARID1A (AT-rich interaction domain 1A)
- ARL2BP (ARF like GTPase 2 binding protein)
- ASAP3 (ArfGAP with SH3 domain, ankyrin repeat and PH domain 3)
- ASMT (acetylserotonin O-methyltransferase)
- ATAD2 (ATPase family AAA domain containing 2)
- ATXN7L1 (ataxin 7 like 1)
- BNC1 (basonuclin zinc finger protein 1)
- CACNA1I (calcium voltage-gated channel subunit alpha1 I)
- CASP1 (caspase 1)
- CD69 (CD69 molecule)
- CDX1 (caudal type homeobox 1)
- CEP83 (centrosomal protein 83)
- CNOT8 (CCR4-NOT transcription complex subunit 8)
- COL8A1 (collagen type VIII alpha 1 chain)
- CTNNAL1 (catenin alpha like 1)
- CUL4B (cullin 4B)
- DHRS2 (dehydrogenase/reductase 2)
- DICER1 (dicer 1, ribonuclease III)
- DPYD (dihydropyrimidine dehydrogenase)
- DSCR4 (Down syndrome critical region 4)
- DUSP1 (dual specificity phosphatase 1)
- DVL2 (dishevelled segment polarity protein 2)
- EHD1 (EH domain containing 1)
- EI24 (EI24 autophagy associated transmembrane protein)
- GOLGB1 (golgin B1)
- HHEX (hematopoietically expressed homeobox)
- HSBP1 (heat shock factor binding protein 1)
- IFNA2 (interferon alpha 2)
- NPFFR1 (neuropeptide FF receptor 1)
- P4HA2 (prolyl 4-hydroxylase subunit alpha 2)
- PPAN (peter pan homolog)
- PRB1 (proline rich protein BstNI subfamily 1)
- PRKACA (protein kinase cAMP-activated catalytic subunit alpha)
- PRKAR1A (protein kinase cAMP-dependent type I regulatory subunit alpha)
- PSMC6 (proteasome 26S subunit, ATPase 6)
- SIRT5 (sirtuin 5)
- SLC66A2 (solute carrier family 66 member 2)
- TES (testin LIM domain protein)
- ZNF232 (zinc finger protein 232)
- ZNF783 (zinc finger protein 783)
- ZNF787 (zinc finger protein 787)
- ZNF79 (zinc finger protein 79)
- ZNHIT2 (zinc finger HIT-type containing 2)
- ZNHIT3 (zinc finger HIT-type containing 3)
- ZNHIT6 (zinc finger HIT-type containing 6)
- ZSCAN18 (zinc finger and SCAN domain containing 18)
- ZSCAN2 (zinc finger and SCAN domain containing 2)
